Organism: Homo sapiens
Source: Harmonizome dataset CMAP Signatures of Differentially Expressed Genes for Small Molecules
Set type: small molecule perturbation
Association: gene-small molecule associations by differential expression of gene following small molecule perturbation
Measurement: gene expression by microarray

Increased expression (99):
ABCC9, ABO, ADAM3A, ADH1B, AGXT, AQP6, B3GALT2, BAAT, C1QL1, C8A, CAMTA1, CCDC170, CCL27, CD28, CDKL1, COL1A2, CTIF, CYP3A4, CYP4F11, DDX28, DOCK3, DOK2, DST, EBF2, F7,
FASLG, FCAR, FGFR3, GRIA3, GUCA2A, GZMK, HCRTR1, HSD3B2, HTR1D, ID2B, IDS, IGFALS, IGLJ3, IL1RN, IL5RA, INS, IQCC, ITIH4, IZUMO4, KHDRBS2, KRT20, KSR1, LAIR1, LAIR2, LCP2,
LILRA4, LILRB3, LOXL3, LRRC75B, LRRN2, MAPK8IP1, MAPRE3, MIR622, MTHFR, MYH13, NEK9, NME8, NPR1, NRG2, NTRK3, OLFM4, ORM1, OSBPL7, PBOV1, POU6F1, PPIL2, PPP1R1A, PRDM14, PRDM2, PTPN11,
PTPN21, RAB40C, RBM12B, RDH8, RETREG1, RHO, RIC3, RYR1, SH2D3C, SNCG, SNTB2, SPINK5, STOM, SYT5, TCL6, TRIM10, TRIM3, TRIM31, TRMT1, TRO, TRPC4, VNN1, ZNF223, ZNF407

Decreased expression (100):
NR1H3, SCG5, RIGI, GABRA2, GLI3, OPA3, WHRN, ZNF37BP, PALMD, CHMP6, TSPAN8, CYP27B1, CEP295, CEP162, FAM184A, TXLNG, CUZD1, ITK, ADTRP, EGLN3, DIPK1A, FAT4, BEX1, GNAZ, SLCO1B1,
NDP, H2AJ, HSD17B8, KRT86, LRRC37A4P, INF2, SCGB2A2, LIG4, SMPDL3A, IFT54, SHROOM2, BNC1, THBS3, MLYCD, ADCY6, ST3GAL5, GMEB1, SLC5A2, RAPGEFL1, SH3TC2, PAK3, METTL25B, CEP112, TMEM53, TMEM160,
CHCHD7, ZNF778, TAGLN3, SPRYD7, FBXW7, RUSC2, NOD1, MCC, SARS2, ZNF227, HERC6, PPP4R3B, AP1AR, TEDC2, PRPH, SLITRK5, PLA2G4A, NFKBIL1, CCL2, SHISAL1, EFNA3, TMEM242, HOOK1, GID4, MTR,
CATSPERZ, SLC4A3, ZNF492, AUH, RPH3AL, PLA2G7, PLPPR4, PLCD1, TMEM132A, INCENP, RPL23AP32, DYNC1I1, CLDN15, PRELID3A, ETNK2, CRYBB2P1, MFHAS1, ZNF254, HOXA1, PDE8B, LIFR, FAM169A, ZDHHC14, RPAIN, IL17RA

Set: tolazoline-4262
